Gene list: BRD-K51290057_-666_A375_6.0_h_10.0_um
Species: Homo sapiens
Database: Harmonizome dataset LINCS L1000 CMAP Signatures of Differentially Expressed Genes for Small Molecules
Set type: small molecule perturbation
Association: gene-small molecule associations by differential expression of gene following small molecule perturbation
Measurement: gene expression by L1000 assay

Increased expression (86):
- CLU (clusterin)
- FTH1 (ferritin heavy chain 1)
- CEBPB (CCAAT enhancer binding protein beta)
- HSPA2 (heat shock protein family A (Hsp70) member 2)
- ACKR3 (atypical chemokine receptor 3)
- HTATIP2 (HIV-1 Tat interactive protein 2)
- KEAP1 (kelch like ECH associated protein 1)
- TALDO1 (transaldolase 1)
- FCGR1BP (Fc gamma receptor Ib, pseudogene)
- CELF2 (CUGBP Elav-like family member 2)
- GCLM (glutamate-cysteine ligase modifier subunit)
- HSPA1A (heat shock protein family A (Hsp70) member 1A)
- C1R (complement C1r)
- BAG3 (BAG cochaperone 3)
- SLC7A11 (solute carrier family 7 member 11)
- KCTD12 (potassium channel tetramerization domain containing 12)
- TXN (thioredoxin)
- CD14 (CD14 molecule)
- NUPR1 (nuclear protein 1, transcriptional regulator)
- SQSTM1 (sequestosome 1)
- C1QB (complement C1q B chain)
- TRBC1 (T cell receptor beta constant 1)
- KCNJ2 (potassium inwardly rectifying channel subfamily J member 2)
- ME1 (malic enzyme 1)
- DNAJB1 (DnaJ heat shock protein family (Hsp40) member B1)
- SEC22B (SEC22 homolog B, vesicle trafficking protein)
- ATP6V1C1 (ATPase H+ transporting V1 subunit C1)
- HSPH1 (heat shock protein family H (Hsp110) member 1)
- CTSK (cathepsin K)
- AKR1C2 (aldo-keto reductase family 1 member C2)
- C1QA (complement C1q A chain)
- SPP1 (secreted phosphoprotein 1)
- SLC30A1 (solute carrier family 30 member 1)
- BLVRB (biliverdin reductase B)
- ISLR (immunoglobulin superfamily containing leucine rich repeat)
- PIR (pirin)
- TXNRD1 (thioredoxin reductase 1)
- PTN (pleiotrophin)
- CXCL8 (C-X-C motif chemokine ligand 8)
- NQO1 (NAD(P)H quinone dehydrogenase 1)
- VSIG4 (V-set and immunoglobulin domain containing 4)
- PSAP (prosaposin)
- SLC3A2 (solute carrier family 3 member 2)
- SLC48A1 (solute carrier family 48 member 1)
- GCLC (glutamate-cysteine ligase catalytic subunit)
- DOK5 (docking protein 5)
- CTSL (cathepsin L)
- CD163 (CD163 molecule)
- 1060P11.3
- HMOX1 (heme oxygenase 1)
- SELENOW (selenoprotein W)
- NAMPT (nicotinamide phosphoribosyltransferase)
- CHI3L1 (chitinase 3 like 1)
- HSPB1 (heat shock protein family B (small) member 1)
- GLRX (glutaredoxin)
- HEBP1 (heme binding protein 1)
- ASNS (asparagine synthetase (glutamine-hydrolyzing))
- UCHL1 (ubiquitin C-terminal hydrolase L1)
- DNAJB2 (DnaJ heat shock protein family (Hsp40) member B2)
- C1S (complement C1s)
- SPR (sepiapterin reductase)
- AKR1C1 (aldo-keto reductase family 1 member C1)
- WARS1 (tryptophanyl-tRNA synthetase 1)
- NRCAM (neuronal cell adhesion molecule)
- PLA2G2A (phospholipase A2 group IIA)
- S100A9 (S100 calcium binding protein A9)
- DNAJB4 (DnaJ heat shock protein family (Hsp40) member B4)
- SERPINH1 (serpin family H member 1)
- MAFB (MAF bZIP transcription factor B)
- CLEC7A (C-type lectin domain containing 7A)
- RXRA (retinoid X receptor alpha)
- C6orf62 (chromosome 6 open reading frame 62)
- MT1M (metallothionein 1M)
- GPX2 (glutathione peroxidase 2)
- SOD1 (superoxide dismutase 1)
- EPHX1 (epoxide hydrolase 1)
- NRIP1 (nuclear receptor interacting protein 1)
- MLLT11 (MLLT11 transcription factor 7 cofactor)
- PCBD1 (pterin-4 alpha-carbinolamine dehydratase 1)
- HSPA6 (heat shock protein family A (Hsp70) member 6)
- ABHD4 (abhydrolase domain containing 4, N-acyl phospholipase B)
- HSPB8 (heat shock protein family B (small) member 8)
- SRGN (serglycin)
- LY96 (lymphocyte antigen 96)
- CHAC1 (ChaC glutathione specific gamma-glutamylcyclotransferase 1)
- BHLHE41 (basic helix-loop-helix family member e41)

Decreased expression (36):
ANXA6, AREG, CCNA2, CCND1, CCNF, CD24, CEMIP2, CHGB, CRYBG1, EREG, FARP1, FST, IER3, IGF2BP3, IGFBP3, KIF20A, LGALS1, LGALS3BP, MARCKSL1, MCAM, MOK, MSH6, MYBL1, PCNA, PLK1,
PPP3CA, RGS5, RPS6KA1, SCGB2A2, SDC2, SFRP1, SPARC, TGFA, TGFB1, TIPARP, TMX4
